Organism: Homo sapiens
Source: Enrichr library LINCS L1000 Chem Pert
Set type: genes differentially expressed after treatment with a drug or compound
Resource: https://clue.io/

Up-regulated or higher (52):
- ALDOB (aldolase, fructose-bisphosphate B)
- C5AR1 (complement C5a receptor 1)
- CD36 (CD36 molecule (CD36 blood group))
- CDKN1A (cyclin dependent kinase inhibitor 1A)
- DNAJB1 (DnaJ heat shock protein family (Hsp40) member B1)
- DYRK3 (dual specificity tyrosine phosphorylation regulated kinase 3)
- EDNRB (endothelin receptor type B)
- EEF1A2 (eukaryotic translation elongation factor 1 alpha 2)
- EGR1 (early growth response 1)
- EGR3 (early growth response 3)
- FOSB (FosB proto-oncogene, AP-1 transcription factor subunit)
- GADD45B (growth arrest and DNA damage inducible beta)
- GRIA2 (glutamate ionotropic receptor AMPA type subunit 2)
- GYPC (glycophorin C (Gerbich blood group))
- HSPA6 (heat shock protein family A (Hsp70) member 6)
- IER5 (immediate early response 5)
- IGKV1-5 (immunoglobulin kappa variable 1-5)
- IGL (immunoglobulin lambda locus)
- INSIG1 (insulin induced gene 1)
- ITM2A (integral membrane protein 2A)
- JCHAIN (joining chain of multimeric IgA and IgM)
- LDLR (low density lipoprotein receptor)
- LGMN (legumain)
- MAGEA3 (MAGE family member A3)
- MFHAS1 (multifunctional ROCO family signaling regulator 1)
- NES (nestin)
- NLGN4X (neuroligin 4 X-linked)
- NPY1R (neuropeptide Y receptor Y1)
- NR4A1 (nuclear receptor subfamily 4 group A member 1)
- PAPSS2 (3'-phosphoadenosine 5'-phosphosulfate synthase 2)
- PELI1 (pellino E3 ubiquitin protein ligase 1)
- PLAT (plasminogen activator, tissue type)
- PRR15L (proline rich 15 like)
- RBP1 (retinol binding protein 1)
- RGS2 (regulator of G protein signaling 2)
- RHCG (Rh family C glycoprotein)
- SGK1 (serum/glucocorticoid regulated kinase 1)
- SRPX (sushi repeat containing protein X-linked)
- STOM (stomatin)
- SUSD4 (sushi domain containing 4)
- TBPL1 (TATA-box binding protein like 1)
- THBS2 (thrombospondin 2)
- TNFAIP3 (TNF alpha induced protein 3)
- TOB1 (transducer of ERBB2, 1)
- TUBB2A (tubulin beta 2A class IIa)
- TUBB3 (tubulin beta 3 class III)
- VCAN (versican)
- WIPI1 (WD repeat domain, phosphoinositide interacting 1)
- ZFAND5 (zinc finger AN1-type containing 5)
- ZFP36 (ZFP36 zinc finger CCCH-type)
- ZNF451 (zinc finger protein 451)
- ZSCAN18 (zinc finger and SCAN domain containing 18)

Down-regulated or lower (43):
- ACP3 (acid phosphatase 3)
- ADO (2-aminoethanethiol dioxygenase)
- ADRB2 (adrenoceptor beta 2)
- ALCAM (activated leukocyte cell adhesion molecule)
- ARL4C (ARF like GTPase 4C)
- BMP4 (bone morphogenetic protein 4)
- CCDC86 (coiled-coil domain containing 86)
- CD24 (CD24 molecule)
- COBL (cordon-bleu WH2 repeat protein)
- CPE (carboxypeptidase E)
- CREB1 (cAMP responsive element binding protein 1)
- CSTA (cystatin A)
- DACH1 (dachshund family transcription factor 1)
- EGFL6 (EGF like domain multiple 6)
- EGFR (epidermal growth factor receptor)
- ENPP2 (ectonucleotide pyrophosphatase/phosphodiesterase 2)
- FHL1 (four and a half LIM domains 1)
- FST (follistatin)
- GZMB (granzyme B)
- HLA-DPA1 (major histocompatibility complex, class II, DP alpha 1)
- HOXA5 (homeobox A5)
- ITGB1BP1 (integrin subunit beta 1 binding protein 1)
- MARCKS (myristoylated alanine rich protein kinase C substrate)
- MSMB (microseminoprotein beta)
- MXRA5 (matrix remodeling associated 5)
- MYO5C (myosin VC)
- NPTX1 (neuronal pentraxin 1)
- NR3C1 (nuclear receptor subfamily 3 group C member 1)
- NREP (neuronal regeneration related protein)
- PCP4 (Purkinje cell protein 4)
- PLAC8 (placenta associated 8)
- PLOD2 (procollagen-lysine,2-oxoglutarate 5-dioxygenase 2)
- PLPP3 (phospholipid phosphatase 3)
- RRS1 (regulator of ribosome synthesis 1)
- SLC5A3 (solute carrier family 5 member 3)
- SNAP25 (synaptosome associated protein 25)
- STEAP1 (STEAP family member 1)
- SUV39H1 (SUV39H1 histone lysine methyltransferase)
- SYNJ2 (synaptojanin 2)
- TARP (TCR gamma alternate reading frame protein)
- TMC5 (transmembrane channel like 5)
- TNFAIP8 (TNF alpha induced protein 8)
- VGLL4 (vestigial like family member 4)

Gene set: LJP006 MDAMB231 3H-BI-2536-0.37
